# Erbb2 druginhibition mouse GSE4066 sample 1855

Organism: Mus musculus
Source: Enrichr library Gene Perturbations from GEO
Set type: genes differentially expressed after knockdown, knockout, mutation or overexpression of the named gene
Resource: http://www.ncbi.nlm.nih.gov/geo/

Up-regulated or higher (331):
Tcea3, Ect2, Slc25a20, Pdss1, Timmdc1, Wdr83os, Hacd2, Prss22, Gbp3, Adtrp, Aldh6a1, Akr1c13, Ifit3, Ggact, Phtf2, Churc1, Tma16, Dmxl1, Cox7a1, Mocs2, Ephx2, Melk, Mrpl18, Dkk2, Cxcl10,
Iars2, Mrpl54, Ces1d, Brd7, Smtnl1, Rtp4, Meis1, H2-K1, Gbp2, Ly86, Uxt, Efemp1, Gpr65, Parp12, Pank1, Helz2, Mal2, Rab4a, Prcc, Acox2, Vps52, Tspan32, Sncg, Zbtb22, Syngr2,
Krtap4-2, Nubp2, Acbd6, H2-Q6, Hsd17b2, Snhg6, Ofd1, Dhps, Snx6, Cdr2, Daglb, Pvalb, Igfbp2, Acot1, Ift74, Fabp3, Zbp1, Upf1, Ccl5, Sdr42e1, Cmbl, Gstp1, Tslp, Oas1a, Selenow,
Cidea, Ifih1, Stx4a, Tipin, Psip1, Psma5, Klrd1, Igtp, Spon2, Rnase2b, Vps4b, Lpxn, Arhgef3, Fmc1, Ltbp1, Myom1, H2ax, Gbp6, Qser1, Reep6, Hnrnpd, Nmi, Ifi204, Arxes2, Rbp1,
Adig, Rdh1, Rsph3b, Naglu, Gbp8, Cdh1, Syce2, Vsig4, Myh4, Arhgap17, Psme2, Ptn, Epsti1, Abcb1b, Cep19, Cisd1, Selenom, Vnn1, Dbr1, Tasor2, Pigf, Psmb8, Rtca, Pdk4, Abhd3,
Aadac, Bak1, Irf7, Cers4, Mx1, Psme1, F630007L15Rik, Lmod1, Ccr7, Exosc9, Krtap15-1, Plac9, Idi1, Ppm1m, Ms4a4d, Tmem230, Sectm1a, Ndufv2, Nenf, Arhgap21, Mki67, Tmem243, S1pr5, Rsad2, Pdgfc,
1110038F14Rik, Gata3, Ccne2, Zfp362, Gzmc, Irgm1, Calml4, Ddx49, Pmaip1, Serpina3g, Apmap, Oasl2, Hivep1, Pla2g2e, Fbp2, Zfp942, Ifi30, Apoc1, Ndufa6, Dbp, Mul1, Ube2e1, Gpt2, Ndufs5, Hdac2,
Cwc22, Ttc27, Usp18, Acss2, Blvra, Krtap3-3, Bex1, Wdfy2, Sbk1, Rin1, Psph, Shisa2, Klhdc4, Slirp, Glo1, Ddx60, Maip1, Snrpa1, Tstd2, Sdc4, Acsl6, Tmem41b, Acp6, Ces4a, Lsm5,
Gtpbp4, Ndufb7, Gzmb, Ift27, H2-Q7, Iigp1, Hspe1, Comt, Ifi27l2a, Enpep, Zscan12, Gpr155, Hnrnpa1, Rrp8, Ptpn18, Dhrs7, Tnxb, Zfyve16, Hint2, Chac2, Stat1, Zfp326, Ifit1, Hddc2, Tap2,
Prdx4, Plxnd1, Apol9b, Crygn, Hells, Anxa11, Retnla, Akr1c14, Psmb9, Tmt1a2, Cirbp, Aldh3a1, Emc9, Rnase2a, Casp8ap2, Bcl2l15, Dbt, Nsmce1, Ifit2, Itgb1bp2, Hnmt, Slc46a2, Penk, Elovl3, Mpc2,
Chchd7, Fkbp3, Klk1, Khdrbs3, Vrk1, Ung, Zcchc9, Ddit4l, Naf1, Anapc4, Mitd1, Prkra, Psmb10, Blvrb, Pfn2, Myom2, Tlcd4, Gpr15lg, Ndufa5, Rmdn3, L3hypdh, Irx5, Irgm2, Pctp, Snap91,
Trip11, Cyp1a1, Naga, Cxcl9, Rpl3l, Pink1, Adgra3, Rpl14, Pex3, Soat1, Bcl7c, Bst2, Tgtp1, Hycc1, Elovl6, Depdc1a, Ubl7, Faap20, Acacb, Krt15, Fa2h, Parp9, Ifi47, Acyp1, Birc5,
Zfp810, Zfp277, Dhcr7, Bacc1, Ccl12, Rbfox1, Tmem45b, Cks2, Cdc6, Parp14, Dtymk, Ldaf1, Haus6, Gzma, Egr2, Msh6, Ciao2a, Mrps35, Gmnn, Alad, Mrps18c, Leng1, Sgpp1, Trdn, Slfn8,
Alox12e, H2-DMa, Mrpl12, Sdf2l1, Gt(ROSA)26Sor, Csprs

Down-regulated or lower (269):
Tgm3, B4galnt2, Met, Galm, U90926, Fgfr1, Krt32, Trem3, Ccrl2, Ahcyl1, Hif1a, Rac2, Arhgap6, Cxcl5, Zfp445, Atp11c, Elovl1, Prkar2a, Il1rap, Pcmtd1, Lims1, Plau, Il1rn, Wnk1, Abca1,
Washc4, Myo9a, Cd99, Uox, Cmah, Slfn4, Gli3, Kdm7a, Klf3, Itgam, Hccs, Rasa2, Vcl, Pnpla3, Saa3, Kremen1, Lrg1, Sell, Golt1b, Mup5, Trim34a, Clec4e, Arih1, Mmp8, Ehd3,
S100a9, Thbs1, C1galt1, Calcrl, Csf3, Kdm5a, Aplp2, Col12a1, Lmnb1, Csf3r, Cd33, Pja2, Fam107b, Plaur, Ralgapa1, Galnt2, Mmp12, Rcor1, Srgn, Atxn7, Gm10401, Lats2, Lmx1a, Bcam, Smarcc1,
Pard6g, Scd2, Prkci, Wdfy3, Tnc, Ap3b1, Serpinf1, Krtap6-2, Vps35, Ghr, Gabrp, Ago2, Fos, Uba3, Upp1, Krtap19-4, Magt1, Cxcr2, Cpd, Resf1, Sparc, Spp1, Nrip1, Serpinh1, Tgfbr3,
Cyp26a1, Entpd1, Glrx, 1200016E24RIK, Fzd1, Steap4, Twsg1, Rgs5, Sptbn1, H19, Kmt2c, Bmpr2, Cyp3a13, Ankrd1, Lgr5, Gja1, Nedd4, Selenon, Tlr8, Dsp, AI506816, Acsm3, Ctnnb1, Igf2r, Serpine1,
Acod1, Tnfrsf23, Slc35a3, Mmp9, Mob1a, Mmp19, Usp25, Cxcl13, Gfra1, Hbegf, Bltp2, Tcn2, Ero1a, Btbd3, Thumpd1, Csnk2a1, Dsc3, Trps1, Gclc, Bmp10, Ifitm6, Plek, Ddx3x, Hyal1, Msn,
Cyp4f16, Bmp1, Cplx2, Junb, Kif21a, Gpr84, 5830417I10Rik, Usp22, Rab10, Slc15a2, Krtap5-1, S1pr3, Fgf7, Gm2223, D530037H12Rik, Trem1, Zdhhc5, Klra17, Igfbp4, Ifitm1, Il1b, Fpr2, Tfb2m, Zc3h11a, Aif1l,
Vmn1r44, Trim35, Slc25a24, Bicd2, Csnk1g1, Ptgs2, Cd177, Synpo2, Nt5e, Gpbp1l1, Slc39a8, Il1a, Tff1, Cxcl2, Slpi, Cd300lf, Abcc9, Hcar2, Baiap2l1, Cdk2, Sox21, Rnf13, Cbl, Pknox1, Cap1,
Ift20, Krtap21-1, Cd44, Rbm6, Mrgpra2a, Serpinb3c, Acbd3, Hsp90aa1, Slc16a3, Mndal, Ednrb, Rps4l, Il1r2, Mmp10, Pi15, Kat2b, Lgals6, Adam10, Adam8, Stk17b, Pank3, Cald1, Socs3, Adora2b, Lrrk2,
Rab7b, Tiparp, Krtap6-3, Ccl3, C5ar1, Cyp4f18, Krtap19-1, Ccl4, Krtap12-1, Hsp90ab1, A030005K14Rik, Fv1, Slc7a11, Slc39a6, Hnrnpl, Tfpi2, Krtap5-2, Tmem14c, Glipr2, Dsc1, G0s2, Ppbp, Cd14, Mmp13, Jak1,
Palld, Prpf40a, Abcd2, H2-Eb1, Clec5a, 6430548M08Rik, Ptx3, Krtap28-13, Serpinb2, Malat1, Fpr1, Samsn1, Zfand6, Amelx, Fbxo36, Suco, Lysmd3, Tmcc3, Mfap4

Study: GSE4066
